Set: BRD-K22789469
Species: Homo sapiens
Database: Harmonizome dataset LINCS L1000 CMAP Chemical Perturbation Consensus Signatures
Set type: small molecule perturbation
Association: gene-small molecule associations by differential expression of gene following small molecule perturbation
Measurement: gene expression by L1000 assay

Increased expression (244):
KHDRBS3, TMCO1, SNX7, ZNF155, TCEAL4, WASHC4, CCND1, SLC4A1AP, TRIM23, CNTN1, MSRA, RIMBP2, CDH2, EXOC2, SYPL1, FAM13A, PPFIBP1, TTC1, TRO, TRAPPC12, DHDDS, SUCLG1, FLT4, TMEM135, SRSF5,
TSLIG3A, LTN1, MOCS2, DDC, MLEC, FANCI, GOLGA5, DNM1L, TDG, UNC13B, LRRC40, MCCC1, SRSF6, RBM8A, HILPDA, AKTIP, GYPE, PCDHA2, PIN1, PLPBP, TFB2M, DOK5, PELI2, HAGH, VPREB1,
ECI2, SEC61G, DYNC2LI1, LEPROTL1, CLCN5, BBOX1, SLC18A1, EXT2, DNTT, GOLPH3L, PIGK, ART4, PDK1, AKR1A1, MGST3, TSPO2, ACADM, RARS1, PECR, ARMCX1, RPAP3, POLR3B, PTPN1, ALG13, CPA1,
S100PBP, GLRX5, MMUT, CHTOP, SFPQ, PLSCR4, EDEM3, ATG4A, TAF13, GHR, WRAP73, PTGER3, CD46, RBPMS, MAGEH1, ZNF302, TEX41, ADGRB3, WHR1, ST3GAL6, VRK3, NUP133, RNF14, EFNB2, ACE2,
PSME3IP1, TOR1A, SLC13A1, HIBCH, LGR4, SF3A3, UBA5, CRISP3, GBE1, PCK1, THAP1, UTP3, LRP6, KIFBP, SV2A, GARRE1, HMGCL, AP3M2, FAR2, SPRYD7, RNF128, COPB2, ZNF140, RIC8B, DICER1,
TRAF6, PRRC1, TMEM47, REEP5, PGM3, PNLIP, PCCB, CEP63, GSPT2, RALA, AIFM1, IMMT, ZMYM6, ECM2, CAND1, KRR1, EFCAB14, GYPC, SENP6, PELO, CFDP1, TSPAN12, DEPP1, TBC1D8B, MINPP1,
ADGRA3, TRIM27, THRA, LXN, ERMAP, CMTR1, TMCC2, GYPA, PPP1R11, BIRC7, MTMR9, NOX4, GBA3, SRPRB, TSPYL4, DHX16, GIPC2, DHFR, BUB3, CCN3, SAFB2, CPSF4, SLC25A36, CEP104, RPP40,
PSMC4, METTL22, ADA, TMEM106C, HOXC6, TRIM52, CFL1, DDX3X, MRPL39, SUPT7L, TBCE, TYW2, FANCA, EXD2, GCH1, CDK12, BNIP3L, MFAP3, GSTM4, NSMCE4A, TRIB2, UNC13A, RRM2, AKAP9, SSR3,
VPS8, PSMD9, ZSCAN18, SPATA7, TBXA2R, NTAN1, AUNIP, ATP10D, YARS2, ATP2B4, SSR1, MRPS22, LARP4, MAK16, PRP4K, USP15, POLD3, BRD2, AAMDC, NR0B1, WDR26, ADD3, THOC1, ATP6V1B2, ZNF484,
DCPH1, ARSL, TCEAL1, DR1, ARPC5, CPSF6, MCM2, ANKRD46, LRRN2, RHD, ENPP1, CD164, MICA, CDH3, PRKD2, TBC1D2B, RGS4, ESM1, MRS2

Decreased expression (436):
GPR12 FOXN1 ATP1A2 HTR1D CD8B RPL13P5 GOLM1 CCKAR HRH3 B4GALNT1 LHX3 ATXN8OS GNB3 PIEZO2 CD19 RAMP3 AVP FXYD1 NHLH1 MTHFR ULK4 OBP2A B3GNT4 KLRD1 MAGI1
SSTR2 PCDHB1 KIAA1614 LCN1 FAM168B KCND3 NPFFR1 SNTA1 HLA-DRB1 KRT33B SMPD3 PMFBP1 BMP5 RPL14 DAB1 SFMBT1 TRHR SCN1B SPANXD TDRKH CTLA4 DIP2A LIPF RELN CD3G
FLVCR2 CACNG1 PGC CD37 BCAS4 MYOZ3 KLRG1 SLC22A14 VWA7 DENND6B APOD CEND1 WIF1 FAM153A PDE4C CES1 MYCNOS NCK2 CD27 DLX4 GFRA3 HLA-DPA1 TPSAB1 NXPH3 CFD
PYGM ESR2 TNFSF11 SLC25A42 CGB3 MYH7 ALDH3A1 SLC16A6 S1PR5 EPHX3 HBE1 KYNU MYL2 NPHP1 ACTC1 HLA-DRA BRD3 RBFOX1 ERN2 CHRM4 IFNG CRLF1 EML3 TPSD1 TYMP
CD79A TMEM59L SMPX GPR31 PRR34 LDB3 CLDN18 PRDM12 GPR75 CORO2A AGMAT CEACAM4 CABP5 SRGN PROP1 IL3 NAA11 PPP1R26 TPK1 DRD2 PDE1B PLA2G10 KRT33A HRC H2BC13
A4GNT OCA2 RECQL5 TBX21 SGCA KLK14 KCNJ4 ECE2 GABRP NEUROD4 CD84 SSTR3 PRKCB IL21R TPSG1 FUT2 ARSA NRL SPTBN4 RPS9 NEDD4L DIXDC1 IGFLR1 BTNL3 POLR1E
CA6 CST5 HLA-DMA NKX2-5 AMBN NIT1 PRLH AKR1C2 FGF6 FKBP8 DISC1 KRTAP5-8 MAST1 PCDHGA9 DES SOX9 DAPP1 DOK3 LEF1 SLC7A4 CKM SH2B2 PTPRT POU2AF1 MYOT
MB TTC9 HLA-DOA DNAAF1 CDK5RAP2 ZNF556 RPL12 NT5M PRELP CD38 MTNR1B TAOK1 MYBPC1 NOS1 FBLN1 FAM76A ANO2 AVPR1B RHOBTB2 IFI30 RORC PYGO1 LENEP ACR LAX1
FMOD SLC28A2 CHIA ADAMTS12 HPX ODAM BAIAP2 HERC2P3 ADAMTSL4 MAGEB2 CRTC1 MARCO TPPP3 PAX5 AKR1C1 CD302 PCGF1 TTN EN2 KLRK1 DYM YWHAH-AS1 CD70 KLHL41 HOXB1
MIA PVT1 CCL23 SLC1A2 KCNC1 RASGRF1 GAD2 ZIC4 CAPN6 MLN KCNV2 DCTD DNAI7 DRD5 GRIK5 PRMT8 MPP3 BPIFA1 KCNH4 CHRNB2 DDN PIK3R5 ADAM29 ACTL8 ZFR2
HAUS2 SLC5A7 MGMT NOD2 CYP2C9 RYR3 THBS4 SCNN1B MT4 ZNF771 ALKBH4 CSRP3 ATP2A1 HDC ATP4B CD74 CAMK1D IFNW1 KLK13 KIF5C FOXN3-AS2 ANKRD26 KALRN RSPH6A SLC7A7
KIF24 YWHAZ LYZ CFAP45 SEMA7A HAPLN2 HTR4 TSPAN32 OR10H2 NPPA MYL11 MCTP1 HLA-DRB6 B3GALT4 LILRB2 MYOD1 GNG3 MYH7B MAP2K7 KANSL3 NPAP1 KIR3DL3 LINC00574 CST8 AVPR2
TPM3 NXN SEL1L3 ADARB1 IL10 FGR MAP3K19 ATP2B2 RXFP3 ADPRH KIR3DL1 P2RY10 SIK3 MNMIP1 DNPH1 LRBA DIO3 PODNL1 ALX3 SHOX MUC5AC MYT1L DSCR4 ZBTB7B GATA1
TSPAN1 PDIA2 SPIN2A C1QA MAGEA3 GRB10 NCAPD2 SLC44A4 NRXN1 S100A4 DNAH3 LINC03124 WNT3 RNF185 ATP4A ARSF TRDN FXYD3 TYROBP PCDHA9 ARHGEF11 CYP1B1 ZMYND10 ARL8B KREMEN2
EPHB6 SPAG11B PCBP4 ENO3 LHX2 ACTL6B ABCD1 OR7A10 SPI1 NOX5 CHST10 HIVEP3 KCNE2 TMC5 MIR124-1HG PRRX2 ENTPD6 LRTM1 H4C7 ACTL7A PCDH7 NCR3 FNDC8 SMPD2 C11orf21
TGM3 TSPO OR7C2 CCDC92 PRRG3 SPOCK2 ENTREP3 PAQR4 RPS6 SLC2A6 MZT2A ZNF446 IFNGR2 OR11A1 CNR1 CNTN2 GREB1L ANKRD40 LOXL3 CHRNB3 DLX5 PTGER1 ABCB8 ZNF611 COQ3
CBLIF REL HRH2 ALPK1 FAM110D SLC12A5 PPP1R17 CAPN10 STRA6 ELN PDE7B ZNF721 RAB30 IVL BTBD18 CCR4 AQP5 MAFG HTR1A TRAF2 PRKCG SLC6A4 TGFBI NOC4L RDH8
SLC9A5 PTPRU CLEC2D DLEC1 KCTD17 CD82 NECTIN2 SFN TBR1 GALE CADM3
